Organism: Homo sapiens
Source: Enrichr library L1000 Kinase and GPCR Perturbations
Set type: genes differentially expressed after knockdown, knockout, mutation or overexpression of the named gene
Resource: https://clue.io/

Up-regulated or higher (300):
ABCA2, ABHD6, ACKR2, ACKR5, ADAM30, ADO, ADRA1B, ADRB3, AK4, ALX4, ANGEL1, ANK2, AOC2, AP3B2, AP5Z1, APBB2, ARHGAP26, ARHGAP6, ARID3A, ARR3, ART3, ASIC3, ATP10B, ATP7B, BCORL1,
BECN1, BIN2, BLCAP, BTG4, BTRC, C11orf24, C1orf116, CA5B, CA6, CACFD1, CALCOCO1, CAMK2A, CANT1, CAPN10, CASP10, CBLB, CCDC57, CCDC92, CCKAR, CCT8L2, CCZ1, CDC25B, CDK17, CDKL2, CDKL3,
CDX2, CES1, CHRNB4, CINP, CLCN6, COQ8B, CPPED1, CRELD1, CSPG4, CYB5R3, DAXX, DCAF6, DDR1, DDR1-DT, DLX4, DLX6, DNAAF8, DNAI2, DNAJC13, DOCK6, DOCK9, DRAP1, DRD4, DUSP21, DYRK1B,
E4F1, EPHA3, ESRRB, F11, FAM120A, FAS, FGF20, FGF22, FN3K, FOXD3, FOXG1, FSCN3, GABRB3, GBX1, GDPD3, GEM, GJA9, GNA12, GNAT1, GNG13, GNPAT, GOLGA2, GOLGA3, GPC1, GPN2,
GPR4, GPR50, GRAMD4, GRM8, GSDMB, GTF3C5, H2AC18, H2AP, H4C7, H6PD, HDLBP, HECTD4, HES2, HIPK2, HLA-DOB, HLA-DRB4, HPSE, HYOU1, IFNW1, IFT122, IGHG1, IKBKB, IKZF2, IL3, IL36A,
IL3RA, IL4, INSIG1, IPO7, IQCE, IRGQ, ITGA10, ITGA2, JAG1, JCHAIN, KCNA3, KCNA4, KDM5A, KIAA0753, KIDINS220, KIR2DS4, KIR3DL1, KLF17P1, KLK15, KNOP1, KPNA6, KRT35, KRTAP5-9, LAMTOR5, LHFPL2,
LIMS3, LINC00837, LINC01565, LOC100130331, LOC100130741, LOC100131510, LOC100170939, LOC145678, LOC441601, LRRC23, MAP3K13, MAP3K20, MAP3K9, MAPK4, MAPK8IP3, MAPKAPK5, MARCKS, MICOS10P1, MID1, MIP, MLL4, MLXIP, MOGAT2, MORC1, MPIG6B,
MS4A5, MYO7A, MYO7B, MYOC, MYT1, NCKAP1L, NCR2, NDUFA8, NEURL1, NFATC1, NFATC4, NOS3, NOVA2, NPAS2, NPDC1, NUDCD3, OBP2A, OPRD1, OR10C1, OR10J1, OR1F2P, OR2H2, OR52A1, OR7E19P, PAPOLG,
PAPPA, PDE6A, PDPN, PHB1, PHF2, PIK3C3, PIP5K1C, PITPNM1, PKN2, PLA2G2E, PLAC4, PLEKHA1, PLXNB2, PNPLA4, POFUT2, POLR2E, PPIAL4A, PPP1R37, PRDM16, PRDM9, PRKAB2, PROZ, PRY, PTPA, PTPRD,
RANBP17, RBBP4, RBFOX2, RBKS, RBM26, RBMY2FP, RBPJL, REPS2, RFX1, RHOT1, RIN3, RNPEPL1, ROCK1, RXFP3, RYR3, SARDH, SEC14L3, SEMA7A, SERPINA3, SHH, SIPA1L3, SMAD3, SMAD7, SMIM14, SMPD2,
SNED1, SNRNP35, SNX1, SOX14, SP100, SPAG1, SPAG4, SPX, SREBF2, SSUH2, ST3GAL5, ST8SIA2, STAT5B, STEAP3, STK25, STMN3, SUGCT, SYN1, TBC1D22A, TBX10, TBX2, TBX6, TCTN1, TFE3, THAP9,
TMBIM6, TMEM132A, TMEM143, TMEM214, TMEM238L, TMEM94, TMOD2, TNS4, TPP2, TRAFD1, TTI1, TTLL1, UCP3, UNC45A, VRK3, WDR45, WSCD2, ZMAT4, ZMYND10, ZNF140, ZNF205-AS1, ZNF221, ZNF280A, ZNF500, ZNF701

Down-regulated or lower (300):
ACTR1B, ADISSP, AHCYL1, ALDOAP2, ALOX12B, ANKRD7, AP4S1, APH1B, ARID5A, ARSD, ASMT, ASRGL1, ATF6B, ATF7, ATP5PO, BHMT2, BPI, BRCA1, BTBD7, BUB1, C14ORF56, C2orf72, CCDC134, CCDC181, CCDC86,
CCNB2, CDC45, CDH12, CDK13, CDK7, CENPI, CENPS, CFAP70, CHRM2, CIC, CNTN6, COA4, COIL, CPSF1, CRB1, CREB1, CREG1, CRLF2, CRYZ, CSN2, CYBB, CYP2W1, CYP3A5, DBP, DCAF13,
DDX18, DDX39A, DEPDC1, DGCR6L, DHODH, DLK2, DMAC2L, DNAJC7, DNMT1, DUS4L, DUSP12, DYRK1A, EBP, EEF1A1, EFS, EGR1, EIF4H, EIF5, EMC7, EP300, EXOSC2, FAM120C, FANCA, FANCI, FASTKD2,
FGF17, FIP1L1, FNTB, FUT5, GABRA6, GABRG3, GCLC, GFI1, GIPR, GLB1, GLRA1, GLRX3, GPR25, GPRIN2, GTF2A1, GUF1, GYPE, H2AX, HCFC2, HEATR1, HOXA11, HOXC5, HPRT1, HS3ST3B1, HSPA8,
ICMT, IFNA7, IL36RN, INTS3, INTS7, IPO8, IQSEC1, IRS4, KBTBD4, KCNK7, KCNV2, KIF2C, KRABD4, L2HGDH, LAMA1, LCE2B, LCP1, LDHAL6B, LEPROTL1, LIG4, LIMD1, LIMS2, LINC00328, LINC00474, LOC729799,
LRCH4, LTB4R2, LY6G5C, LYRM2, MAEA, MAGEL2, MAP1A, MAP2, MAP2K6, MAPK8, MDM2, ME2, MEG3, MIA2, MIS18A, MPC2, MROH9, MRPS10, MRPS16, MT1F, MTCL2, MTMR1, MTO1, MTUS2, MXD1,
MYF6, N4BP2L2-IT2, NAALADL1, NIF3L1, NIPA2, NOL12, NOL8, NOL9, NOSIP, NPHP4, NR2E3, NUP205, ODF1, OGFRL1, OGG1, OLAH, OR12D3, OR2S2, ORC4, ORC6, PAQR5, PARP1, PCNA, PIGK, PIK3R4,
PITPNA, POLD1, POLQ, POLR2D, POLR2G, PPIA, PPP1R3A, PPP2R3C, PPP2R5A, PPP2R5E, PPP3CC, PPP5C, PRKACG, PRKAG2, PSG1, PSG3, PSG9, PSMC3, PSMD9, PTENP1, PTPN1, PTPN21, PUF60, RAB3D, RABIF,
RAE1, RAPGEF1, RAPSN, RBM48, RFC2, RFC3, RINT1, RNASEH1, RNF8, RNPS1, RPL10, RPL13A, RPL23A, RPL24, RPL32, RPLP0, RPP30, RPP38, RPS10, RPS13, RPS18, RPS2, RPS28, RPS3, RPSA,
RRM1, SAP30BP, SCAF11, SDHB, SKIC2, SLC17A9, SLC35A1, SLC35B1, SLC52A1, SLC9A5, SMC1A, SNRPC, SNTG2, SOCS3, SON, SP140, SPC25, SPIN1, SRD5A3, ST8SIA5, STAG2, STEAP4, STRADA, SUCLG2, SUMO3,
SUZ12, TAAR5, TAF1, TAF2, TAF6L, TAS2R16, TCL6, TCP11, TEDAR, TEDC2, TESPA1, TFIP11, THAP3, THAP7, THUMPD1, TIMELESS, TIMM8A, TIMM9, TMPO, TMPRSS5, TNFRSF4, TOR1AIP1, TP53, TP53AIP1, TPRKB,
TRAM2, TRIM28, TRPC4, TRPM2, TSBP1, TSPOAP1, TSR1, TULP1, TXNDC9, U2AF1, UBE2C, URB2, UTP14A, VAV1, VAV2, VWA8, WDR33, WDR83OS, WWC2, ZCCHC4, ZFPL1, ZNF146, ZNF280B, ZNF473, ZNF692

Set: CDK9 knockdown 96h PC3
